Gene list: BB-87-SF89_0.01uM
Species: Homo sapiens
Database: Harmonizome dataset NIBR DRUG-seq U2OS MoA Box Gene Expression Profiles
Description: Dose=0.01uM, Sepantronium, BIRC5 gene inhibitor targeting BIRC5 (Novartis, 10126189)
Link: https://pubchem.ncbi.nlm.nih.gov/compound/10126189
Set type: drug perturbation
Association: gene-drug perturbation associations by differential expression of gene following drug perturbation
Measurement: gene expression by RNA-seq

Increased expression (461):
UPP1, SLC3A2, EEF1D, RPL15, RPS19, TRIB3, ATP6V0B, CCND2, RPL8, EIF1, VIM, FAU, OSER1, RPS5, CD63, PFDN2, OCIAD2, RPS8, EIF4EBP1, MTHFD2, MT2A, RPL18, RPL7A, RPL19, SQSTM1,
RPL12, RPSA, RPL11, MRPL13, RPLP2, RPL3, SERPINE1, RPS3, TIMP1, TNFRSF12A, RPL28, DCDC2C, UBC, TMBIM6, ITM2C, SFTPA2, RPL10A, CEBPB, GDF15, ZNF593, LARP6, RPL4, YBX3, UBALD2, AEN,
ACTG1, NBEAL1, SPRR2D, RPLP1, RPS11, RPS3A, GPX4, IRF2BP2, RPS4X, RPL23, ZNRD2, DGKI, COX6A1, PFDN5, CEBPG, RPS9, RPS10, FTH1, RPS18, ATF4, RPS12, MYL12B, FBL, MYC, RPL37,
LURAP1L, ASNS, TAGLN, DDIT3, CYSTM1, EEF1A1, LTBR, OSCAR, TRMT112, SLC2A3, CD44, RPS16, NDRG1, PYCR1, ZFP36L1, GSTO1, NDUFB9, RPL22L1, PIM3, CITED2, CREBRF, NPM3, TPT1, PSMB3, MCTP1,
PPP1R15A, NUPR1, RPL36, NOP53, RPL29, RNF114, SLC1A5, PLK3, SNX5, COPRS, NPC2, SLC25A5, PEA15, MMP3, RPL26, CDPF1, RPS2, PPP3CA, CT45A8, SNU13, RNF181, EGFL7, RACK1, RPP21, NLE1,
SPSB3, CORO7-PAM16, RPS6, KLHL11, HNRNPF, RPL38, KLHL24, ZNF581, SIKE1, FLNA, RSL1D1, UXT, TNFAIP3, BEST1, PLEKHB2, RPS13, DDTL, RPL27A, SPNS1, BBC3, URGCP-MRPS24, COTL1, IMP4, ATP5MC2, LDHB,
SLC25A6, CIAO2B, PSMB4, SAT2, PHPT1, DUSP2, TOM1, TAF4B, B4GALT3, COX4I1, CTSC, EXOSC5, CLIC1, SSR4, PHGDH, RPS17, BEX2, CEP76, AIMP2, RPL13A, CCNI, EIF3D, KRT81, SERF2, POLR3D,
DERL1, DUSP12, RPL18A, KISS1, HPS1, COX5A, NANS, HRK, ERO1B, EMD, VMA21, CCL3, RPL22, GSTP1, SMIM13, EEF1AKMT4, MAP1LC3B2, CCT4, RNASE1, STX3, GDAP1L1, KHDRBS3, RERGL, CXCL8, EIF3L,
NDUFB11, TXNRD1, NACA, PSMA7, USP36, SHMT2, CSRP1, CREB5, AVPI1, ANKRD1, VSIG2, C3orf52, GMNN, RAMP3, NR0B1, NPM1, SLC41A3, EEF1B2, SPHK1, RPS24, TMED3, NFKBIL1, CCDC50, GADD45A, CTSB,
PTPRF, PABPC4, PHLDA2, CPSF4, COQ8A, SELENOM, FAM241B, PUF60, SMAGP, NFKBIA, MAP1LC3B, KIFC3, MIMS1, UFM1, CCN2, HLA-E, MTHFD1L, PDS5A, DUSP3, SMDT1, RPL6, EIF3M, LEPROTL1, AGO2, AMIGO2,
PLAUR, ZNF90, NOB1, UQCRH, PDLIM4, ZNF669, MED8, MRPS16, MAP2K3, ADAMTS17, SLC22A15, PPP1R3B, BCL7B, EGFR, RPL31, SLC16A6, FHL2, MKNK2, NENF, TMEM167B, RAB39B, ASB1, RPS27, CSNK2B, SLC9B2,
NR4A1, MAFF, COX7A2L, TIMM50, RPP40, FPGS, UBE2F, AKR1A1, ATP6V1F, NACA2, CPEB2, RPL41, SLC52A2, PCIF1, TOLLIP, PPP1R18, SLAMF7, C15orf61, MT1E, TNFRSF10B, SMIM29, SOD2, CDC42EP1, SLC2A1, LSM11,
DVL1, RPL5, AURKAIP1, KRT17, SLC25A37, CUL4A, FLCN, N4BP3, AHCY, XBP1, SCG5, PRKAB2, M6PR, BOD1, IL24, UBXN1, S100A6, RNF7, HOOK2, PPIH, RPS7, SLC38A1, JUND, FLNC, ARHGEF2,
C8orf82, PTPRK, HLA-A, HECA, CDV3, SESN2, INSC, ARID5A, LEF1, MRPS30, SRF, GLIPR1, NEURL3, DNPEP, CCL20, COX5B, CFAP97, NTMT1, EIF3K, GPR176, PFN1, PTRH2, CCNQ, UQCC2, SPG21,
PCMT1, TMEM126A, ZEB1, ZFAND3, BZW2, ATP6V1G1, RRP9, HDAC5, ATP5MG, ESM1, LIN37, GLRX, YIPF2, MDH2, HINT1, BYSL, EIF2B2, SPRY2, CKS1B, TOX4, ZNF433, HLA-C, INSL4, CTTN, MRPL15,
GNPDA1, DPF2, BCAS4, LTAP1, ERCC1, TOMM20, GABARAPL1, CCDC85B, CTU1, KLF11, ANKRD10, GTPBP2, RORA, NT5DC4, RPL35, FGF21, AUP1, OLIG2, RSL24D1, BAG1, CAMTA1, POLR1D, CSF2, RND3, RPL9,
PELI2, ARMC10, UQCRC2, GPNMB, SELENOK, KCMF1, PSMA1, CD274, CERS2, NOP16, NAV3, RPS19BP1, VDAC2, GPR137B, RPL30, ZNF550, SLC30A2, MOK, PLEKHO1, LGALS3, RPS27A, NDUFS3, NFIL3, TM4SF1, E2F4,
RPL37A, ELOB, ACTR10, ANAPC1, CNST, UBA52, SFT2D1, AXIN1, PRMT1, PSMB7, KLF3, DHRS3, RNF19B, RELB, CCL3L1, ZNF598, NME1, NR1D1, SMOX, SLC35B1, HLA-B, ATG101, TENT5C, SLC35F2, PIP4P2,
ATP6V0E1, GRHPR, C11orf68, IRF8, MT1X, NELFA, UBE2D3, FOSL1, AEBP2, GNG12, TGIF1

Decreased expression (623):
DHRS2, HSPA1A, TUBB4B, MAGED1, REXO2, EDN2, RRM2, TUBB, LOC112694756, CAVIN1, CNPY4, DTYMK, TNNI3, MCM3, HSPB1, TUBA3C, PDLIM1, HNRNPD, FADS2, FUS, TACC3, TUBA1B, SAFB, HNRNPA2B1, JPT1,
TRAPPC1, POLA2, SERPINH1, ASF1B, KRT8, PDZD2, MARCKSL1, MMP24, TPM1, RUVBL1, MBOAT7, TK1, ATOX1, THY1, NDN, EIF5AL1, MLF2, TCF19, HDGF, AP1M2, TMSB4X, CCND3, CLPTM1L, EEF1A2, SPATA33,
COL1A1, PRPF8, CENPM, DBNL, MYL6, TMEM9, MVP, TMEM109, P3H1, DGCR8, LAMA5, MAGED4B, LMBR1, MYL9, RAB8A, MRPL30, CAPNS1, VCP, ERG28, NF2, DNAJA1, UBB, FSCN1, TUBG1, DYNLL1,
SUPT16H, AP2S1, COMMD4, BIRC5, NPLOC4, UNC13D, GPC1, EIF4EBP2, CRYAB, CENPB, MSRB1, DHCR24, TEDC2, AP2M1, NT5DC2, LOXL1, FASN, SCD, TNNT2, GLS2, ROGDI, USB1, STMN1, SRSF2, SDC3,
GSN, CPA4, NRM, FES, MVD, RAB15, COL16A1, CSE1L, SDF2L1, CCT7, TRIOBP, UBE2C, PTMS, SDC1, NDUFAF8, TIMM8B, FOXO6, FEN1, MYBL2, TUBB6, PTOV1, RBM10, CALM2, RAB34, SAC3D1,
MCM6, GALK1, MKS1, KIF20A, CKB, REEP2, C1QL1, NAT14, MCM7, NES, BCAR1, BMP4, DNAJC8, DGCR6L, CSDC2, CXCL14, TLN1, FADD, SYNPO, HNRNPH1, OBSL1, MOV10, TPI1, MRPS7, SYNGR1,
RBM8A, MICOS10, SSC4D, SLC33A2, USP5, RBM14-RBM4, RAP2B, CALR, EPHB3, SEM1, SLC35A4, ANXA6, LMNA, POLR2L, CCM2, SREBF1, MTFR2, UCP2, NTHL1, MXD3, EHD2, SLC22A17, ZDHHC12, TECR, RPN1,
PDGFC, PRDX1, MFAP2, HDGFL2, TIGD5, SMAD6, SPTAN1, OXLD1, KRT80, MKI67, NDUFC2, ARFRP1, RTL8C, NEDD8, ARHGDIA, TBCD, PGAM4, VPS72, NDUFA9, NAP1L4, DNAJC9, UROS, HNRNPAB, PSMC3, UBA1,
PGRMC2, GSDMD, UBE2L3, ENO1, HEXIM1, SNRPN, MCM5, TAF6, TGM2, ANP32A, PDXK, RAD9A, MAN1C1, IGFBP5, RABAC1, GSTM4, MTFP1, NPPC, PAQR4, AP1S1, RASSF7, GINS2, GAMT, GNAI2, CDK2AP2,
CYBC1, TUBA4A, POLD1, TMEM132A, MRPS34, THEM6, PPP1CA, EEFSEC, NOP56, GPAA1, ARF3, SKA2, TSTD1, MOGS, BCKDK, MAGED2, SOX12, FBXO9, KANK2, HSD17B10, ANKRD52, UBL4A, MAB21L4, WDR46, FAM50A,
DERPC, FDFT1, ANAPC15, NIPSNAP1, KCNN4, CCDC24, MAP7D1, ZNHIT1, SNRNP25, UQCR10, NR2F6, FZD2, CCDC9B, TMSB15B, ECH1, NDUFB10, EHD1, NAA38, UQCC3, SFPQ, CALM1, INTS11, UBE2J2, ELAVL1, IFT22,
CDC6, NLGN2, ATRIP, CCND1, LRRN1, EDF1, XRCC6, S100A2, STRA6, SRSF7, ETFB, KEAP1, CACFD1, SLC12A7, POLR2E, PFDN1, MAPKAP1, HRAS, KLHDC3, RHOF, MYL2, KIAA0930, DCTN2, CHURC1-FNTB, ANAPC5,
INTS5, KRT75, CBX2, PSMD3, ARL4C, MRM2, GADD45B, PRKCA, BUB1B, SERTAD3, SLC25A1, TRIM28, PSMA4, ANKRD2, YLPM1, PPDPF, PPP4C, SCARA3, EDC4, BOK, RTL10, PLXNB2, CYB561A3, TIMM17B, GINS4,
SPEG, SPPL2A, LRIG1, NUCKS1, ID1, PLK1, UBE2Z, MAPK1IP1L, PLCXD1, SUV39H1, BRI3BP, CDC20, SLC25A23, AP4M1, AKR7A2, SSH3, SRRT, PPP1R7, CLIC3, CLDN4, PRMT2, PPME1, CHD4, CHST12, HNRNPM,
AURKB, SLC50A1, MAP2K2, SCAND1, CYB5B, HRCT1, ITGAE, TRA2A, STK25, MMACHC, PCLO, BEX3, COA3, CALM3, ARHGEF40, BRAT1, SLC9A8, PSRC1, MED24, CISD3, CDKN2C, CCNE1, ELOVL1, AP2A1, KCNJ3,
DHCR7, SLC26A6, TWF2, RECQL4, FDXR, PPP6R2, TAF15, TRMU, MTHFD1, CCNB1, TIMMDC1, FRMD8, SLC39A13, DIPK1B, SMG9, TRA2B, SLC38A10, PIANP, PMVK, PPID, SUGP2, HIRIP3, MED22, SDSL, P3H4,
S100A10, JPT2, SERPINB6, DBN1, CDCA5, WFS1, DNAJB1, ZCCHC24, ZWINT, DLGAP5, FXYD6-FXYD2, RHOB, C1QTNF12, APH1B, CBX5, SEC61A1, ST3GAL2, GTF3C5, NACC1, NREP, DNAJC5, CAV1, LAGE3, ZNF76, DPYSL3,
NDUFB7, MINDY4, TTC1, RPS27L, DDB2, HR, COG4, SNX21, SHCBP1, CLSPN, TSPAN9, HMCES, MPP2, SYDE1, MEA1, SLC35F6, PRPF31, CENPA, NACC2, EHBP1L1, APLP1, HNRNPA3, AURKC, MEN1, FOXP1,
ARL2, CDCA3, DMAP1, POMT1, PLPP2, IMPA2, ALPP, IRF3, PIP4K2B, CRIP2, CCDC137, RRP36, MAP3K11, BRD3OS, WNT5B, CDKN3, HSPA1B, MAP3K6, CLU, UBL7, QPRT, NCKIPSD, SRSF5, C1QTNF2, HAPLN1,
IDH2, PAF1, HAUS8, PPP1R13L, PNKD, SEMA3B, APBB1, CNN2, ROMO1, SCRN2, VDAC3, HSD17B7, SELENOO, ZNF404, PLCD1, CUEDC1, KPNB1, HGH1, RBM3, UQCR11, PDPN, VPS28, SARS2, FAAP20, RARG,
FTSJ3, MCAM, FKBP4, CCNF, ADD1, MRPL23, AKR1B1, PYCR3, DNAJC11, ATP5MF, DUS2, MAGEF1, CCDC106, BCL2L12, RAB1B, POLD2, MRPL49, SPTB, NOL12, FBXO2, PSKH1, IPO13, ARSI, TGFB1, SH3D19,
LAMTOR1, SLC29A4, CDK11B, PANX2, CREB3L1, BIN3, PKMYT1, NLRX1, CCDC167, ATP5F1E, ZNF467, SPACA6, PDLIM7, NONO, RBP1, ZDHHC16, TNNT1, JMJD8, C1orf122, USP22, ASXL1, MYL6B, TUBA1A, RHBDD2, MYH10,
CIRBP, CANT1, ESPL1, DOK7, CDC123, YWHAE, LUC7L3, FAM229B, HCFC1R1, MEPCE, ZW10, COQ9, L3MBTL2, CSNK1D, CAPZA1, CRABP2, EPHB6, TECPR1, B9D1, ZNF580, STARD7, PSMC3IP, KRT18, SIVA1, E2F1,
ING4, P4HB, SUOX, WDR13, HOXC9, B3GALT6, NUDT16L1, DNMT1, ATP6V0C, DYNLT1, BAIAP2, ASMTL, SOAT2, TP53I11, HAGHL, ICMT, PLCB3, FIS1, TMEM271, PRDX2, EME1, CDK16, BMS1, HIF1AN, LRTOMT,
CYREN, MAPK12, ERBB2, STX10, MROH6, STUB1, FASTK, C1orf198, ORAI2, MYD88, ACOD1, GXYLT2, TIPE1, WDR18, CHMP6, SNAPIN, PLIN3, HM13, MCM4, POLR3H, THAP7, YWHAH, ARHGEF26
